Organism: Homo sapiens
Source: Harmonizome dataset LINCS L1000 CMAP Signatures of Differentially Expressed Genes for Small Molecules
Set type: small molecule perturbation
Association: gene-small molecule associations by differential expression of gene following small molecule perturbation
Measurement: gene expression by L1000 assay

Increased expression (100):
- 1060P11.3
- ACKR3 (atypical chemokine receptor 3)
- ADH1B (alcohol dehydrogenase 1B (class I), beta polypeptide)
- AGR2 (anterior gradient 2, protein disulphide isomerase family member)
- AKR1B10 (aldo-keto reductase family 1 member B10)
- AKR1C1 (aldo-keto reductase family 1 member C1)
- AKR1C2 (aldo-keto reductase family 1 member C2)
- ALDH3A1 (aldehyde dehydrogenase 3 family member A1)
- ALDH3A2 (aldehyde dehydrogenase 3 family member A2)
- ARL4C (ARF like GTPase 4C)
- C14orf132 (chromosome 14 open reading frame 132)
- C1S (complement C1s)
- C3 (complement C3)
- CA12 (carbonic anhydrase 12)
- CAPN1 (calpain 1)
- CARMIL1 (capping protein regulator and myosin 1 linker 1)
- CASP7 (caspase 7)
- CCDC92 (coiled-coil domain containing 92)
- CDH3 (cadherin 3)
- CFB (complement factor B)
- CLIC5 (CLIC family member 5)
- CP (ceruloplasmin)
- CTSA (cathepsin A)
- CTSD (cathepsin D)
- CYP4B1 (cytochrome P450 family 4 subfamily B member 1)
- DAB2 (DAB adaptor protein 2)
- DDC (dopa decarboxylase)
- DEFB1 (defensin beta 1)
- DMTF1 (cyclin D binding myb like transcription factor 1)
- DUSP3 (dual specificity phosphatase 3)
- EEF1A2 (eukaryotic translation elongation factor 1 alpha 2)
- ENPP4 (ectonucleotide pyrophosphatase/phosphodiesterase 4)
- EPHX1 (epoxide hydrolase 1)
- F13A1 (coagulation factor XIII A chain)
- FGB (fibrinogen beta chain)
- FGG (fibrinogen gamma chain)
- FHL1 (four and a half LIM domains 1)
- FXYD2 (FXYD domain containing ion transport regulator 2)
- GPATCH8 (G-patch domain containing 8)
- GPX3 (glutathione peroxidase 3)
- GUSBP3 (GUSB pseudogene 3)
- H2AC6 (H2A clustered histone 6)
- HADHA (hydroxyacyl-CoA dehydrogenase trifunctional multienzyme complex subunit alpha)
- HBB (hemoglobin subunit beta)
- HMOX1 (heme oxygenase 1)
- HOXB2 (homeobox B2)
- HP (haptoglobin)
- HSPB8 (heat shock protein family B (small) member 8)
- HTATIP2 (HIV-1 Tat interactive protein 2)
- IL6R (interleukin 6 receptor)
- LAMC1 (laminin subunit gamma 1)
- LBP (lipopolysaccharide binding protein)
- LCN2 (lipocalin 2)
- LOC100505650
- LY75 (lymphocyte antigen 75)
- MARCHF8 (membrane associated ring-CH-type finger 8)
- MEIS1 (Meis homeobox 1)
- MN1 (MN1 proto-oncogene, transcriptional regulator)
- MUC1 (mucin 1, cell surface associated)
- MVP (major vault protein)
- MXI1 (MAX interactor 1, dimerization protein)
- MYCN (MYCN proto-oncogene, bHLH transcription factor)
- NEU1 (neuraminidase 1)
- PAPSS2 (3'-phosphoadenosine 5'-phosphosulfate synthase 2)
- PDZK1IP1 (PDZK1 interacting protein 1)
- PLAAT3 (phospholipase A and acyltransferase 3)
- PNMA2 (PNMA family member 2)
- PRSS23 (serine protease 23)
- RARRES2 (retinoic acid receptor responder 2)
- RBM47 (RNA binding motif protein 47)
- RGS1 (regulator of G protein signaling 1)
- RHOB (ras homolog family member B)
- RNF11 (ring finger protein 11)
- S100A10 (S100 calcium binding protein A10)
- S100P (S100 calcium binding protein P)
- SCG2 (secretogranin II)
- SCGB2A1 (secretoglobin family 2A member 1)
- SCNN1A (sodium channel epithelial 1 subunit alpha)
- SEL1L3 (SEL1L family member 3)
- SELENBP1 (selenium binding protein 1)
- SLC2A3 (solute carrier family 2 member 3)
- SLC3A1 (solute carrier family 3 member 1)
- SLPI (secretory leukocyte peptidase inhibitor)
- SPINK1 (serine peptidase inhibitor Kazal type 1)
- SPON2 (spondin 2)
- STAT3 (signal transducer and activator of transcription 3)
- TM7SF2 (transmembrane 7 superfamily member 2)
- TNS1 (tensin 1)
- TOX3 (TOX high mobility group box family member 3)
- TPP1 (tripeptidyl peptidase 1)
- TSPAN12 (tetraspanin 12)
- TSPAN7 (tetraspanin 7)
- TTC39A (tetratricopeptide repeat domain 39A)
- TXNL4B (thioredoxin like 4B)
- UGDH (UDP-glucose 6-dehydrogenase)
- VAMP1 (vesicle associated membrane protein 1)
- VAT1 (vesicle amine transport 1)
- WDTC1 (WD and tetratricopeptide repeats 1)
- WFDC2 (WAP four-disulfide core domain 2)
- XBP1 (X-box binding protein 1)

Decreased expression (102):
CDK1 KRT6B POLE2 PDLIM4 RIOX2 AGPAT5 PLEKHJ1 SOX9 MRPL19 FOSL1 TYMS UCHL5 IGHD SLCO4A1 MT1E POSTN MT1G IER3 MT1H EIF5A PDE4B DUSP4 MT1X PCSK1 NETO2
COL9A3 MT1M APOBEC3B NPTX2 SERPINA3 PHLDA1 PRPF4 HMGB2 PLAUR RRM2 TRIP13 H2BC8 CXCL14 EGR2 TMEM158 HSPD1 LSM6 CDC42 SPRY2 CSGALNACT1 SPATS2L LMO4 ENC1 CDC6 DUSP6
NTRK2 FABP5 RGS4 SLC16A3 DKK1 TIMM9 GINS1 SFRP1 PHLDA2 DLK1 CHST2 PTPRN2 NTS FABP7 TOP2A PSRC1 BDNF COL1A2 SATB2 KRT7 TM4SF1 RBP1 PSPH SPRY4 MKNK2
MAD2L1 FXYD6 EZH2 CYTL1 IL13RA2 PRSS3 HBEGF SLC16A1 PDLIM1 RGS2 MT1F TBX3 CCNA2 GINS2 NBL1 IGFBP5 CHIC2 FST MT1HL1 STX1A ETV5 KIF14 CEACAM1 NES PRNP
CXCL9 PLAT

Gene list: BRD-K42805893_HG-14-8-02_HCC515_24_h_3.33_um
